Organism: Homo sapiens
Source: Harmonizome dataset CM4AI KOLF21J CRISPRi Gene Perturbation Atlas
Set type: gene perturbation
Association: gene-gene perturbation associations by differential expression of gene A following perturbation of gene B
Measurement: gene expression by RNA-seq

Increased expression (206):
IFNK, SAG, SPDYE11, CX3CR1, CELA1, SLC28A2, ZNF556, OR13C3, TNFRSF9, TPSD1, FHL5, ASB9, MYOM2, NUGGC, C19orf67, GYPB, GRIA2, SLC30A4, PAPOLB, KRT77, ZPLD1, SLC2A2, GPRC5D, CYP2C9, ICAM5,
ICAM2, GPD1, PITX1, CTRB2, BTBD16, BOLA2, FAM9B, MC2R, ABCA4, NMUR2, HMX3, TRPC5OS, SIGLEC1, FETUB, MBD3L3, GATA5, LIPG, OR5H6, FOXD1, CNTN6, LTF, PRB4, MAGEB2, CIMIP4, OR51B5,
CATSPER1, MSX1, UTS2, PGC, FAP, GLP2R, TACR2, CD300E, GRXCR1, FOXR1, UCP1, OR52E5, AADACL4, EPB42, SLC25A41, GLYAT, GLUD2, TSGA13, MUC2, OR52H1, VWA5B2, LY6K, KHDC1L, CD6, SLC6A19,
SLCO1B3, SPDYC, SMIM32, MS4A7, H3-7, SMIM35, MYMK, MAB21L1, APOC4, APOC2, GLYATL1B, SEBOX, BPIFB4, CHI3L2, VNN2, BTNL3, CST8, CST2, ARMH2, HRCT1, C8orf89, COPZ2, HOXA10, GOLGA8Q, LY6S-AS1,
CLEC18B, TM4SF19, GJB6, HPGDS, SERPINB7, CYP2D6, FAM246C, CTRB1, H4C14, ADORA3, SIRPG, C20orf144, EPGN, C18orf63, MAGEA10, PLGLB2, EPX, SLC7A4, DERPC, ALPG, SLC36A3, LST1, MAGEA9B, ST6GALNAC2, TCERG1L,
TAF9B, CETP, PTCRA, RGR, ALOX5AP, LRCOL1, CLEC7A, GK3, ANKRD40CL, OR3A1, CCDC197, CIDEA, MAGEB17, CALML6, FIGLA, DES, TACSTD2, COMMD7, AGMO, OTUD7A, POLR2F, KHDC3L, PSTPIP1, TRMT44, NRCAM,
RPS19, VPS37D, PSMD14, ADISSP, RRAGA, CHRNA5, SLC24A4, OST4, GUCD1, CEBPD, KCTD10, KLF3, PRH2, GUCY1A1, NDUFS6, BTBD17, PCDH9, CCR6, ZIC4, ASCL2, FAM209A, LRRC63, FBXO40, AMER2, DAND5,
C1QTNF2, CAT, KIF3B, DAZAP1, SCAF11, FLOT1, ZNF766, PLA2R1, NELL2, ANGPTL5, FGF10, RPSA, CYB5R2, EZR, UBE2J1, LYPD1, HNRNPC, HTRA2, MARS2, KLHL36, DUS4L, SFN, ARHGAP26, KRTCAP3, PYCR1,
CCDC81, RAB38, OSBPL2, GSDMB, PWWP2B, MRM3

Decreased expression (117):
H4C12, RFPL2, TRPV5, GMFG, LRRIQ4, WNT8B, MMP28, TSHZ1, NOTCH2NLB, DDX53, SNAI2, PITX3, TRAF3IP3, ADRA1D, TBX15, TCHH, HCRTR1, SEPTIN12, IRAG2, PCDHGA9, GC, C15orf62, C7orf57, BHLHA9, TLR6,
CLDN9, NTRK2, SLC6A2, GNLY, HEATR9, MTRR, S100A14, DUOX2, TESPA1, ADAM7, TREH, EVPLL, PLA1A, SLC17A8, SOSTDC1, CERKL, EFCC1, FLRT3, EVI2A, CCDC121, HIVEP2, AANAT, FN1, TMEM263, SV2B,
TTN, APOE, RGL4, IKZF3, FDXACB1, TBC1D2B, BTD, PUS1, FOXO4, RSPO4, CPOX, DNTTIP1, CAMK2A, SPACDR, AMN, C11orf86, LKAAEAR1, CDC14A, SPIRE1, INSYN1, POTEJ, PRAM1, FHOD1, SLC5A5, SDK2,
SHISA3, BUD31, CDC34, EQTN, GMPS, CD27, SLC22A6, PAK2, MST1, SLAIN2, MEPE, ZNF324B, OTOGL, ZFP92, MYLK4, XPO6, SLC15A1, SCML2, INSR, RNF169, CYP51A1, PET100, TRIM45, TNFRSF11A, DCP2,
ACIN1, TM9SF4, SMOX, SECISBP2L, LRRN2, RUFY2, ZNF461, CACNG2, TMEM196, NDOR1, ZNF512, ZNRF3, CTIF, TBCK, TVP23B, MINDY3, CASTOR1

Gene list: ESRRG
estrogen-related receptor gamma. This gene encodes a member of the estrogen receptor-related receptor (ESRR) family, which belongs to the nuclear hormone receptor superfamily. All members of the ESRR family share an almost identical DNA binding domain, which is composed of two C4-type zinc finger motifs. The ESRR members are orphan nuclear receptors; they bind to the estrogen response element and steroidogenic factor 1 response element, and activate genes controlled by both response elements in the absence of any ligands. The ESRR family is closely related to the estrogen receptor (ER) family. They share target genes, co-regulators and promoters, and by targeting the same set of genes, the ESRRs seem to interfere with the ER-mediated estrogen response in various ways. It has been reported that the family member encoded by this gene functions as a transcriptional activator of DNA cytosine-5-methyltransferases 1 (Dnmt1) expression by direct binding to its response elements in the DNMT1 promoters, modulates cell proliferation and estrogen signaling in breast cancer, and negatively regulates bone morphogenetic protein 2-induced osteoblast differentiation and bone formation. Multiple alternatively spliced transcript variants have been identified, which mainly differ at the 5' end and some of which encode protein isoforms differing in the N-terminal region. [provided by RefSeq, Aug 2011] (NCBI Entrez Gene Database, 2104)
